Set: SET
Species: Homo sapiens
Database: Harmonizome dataset CM4AI KOLF21J CRISPRi Gene Perturbation Atlas
Description: SET nuclear proto-oncogene. The protein encoded by this gene inhibits acetylation of nucleosomes, especially histone H4, by histone acetylases (HAT). This inhibition is most likely accomplished by masking histone lysines from being acetylated, and the consequence is to silence HAT-dependent transcription. The encoded protein is part of a complex localized to the endoplasmic reticulum but is found in the nucleus and inhibits apoptosis following attack by cytotoxic T lymphocytes. This protein can also enhance DNA replication of the adenovirus genome. Several transcript variants encoding different isoforms have been found for this gene. [provided by RefSeq, Oct 2011] (NCBI Entrez Gene Database, 6418)
Set type: gene perturbation
Association: gene-gene perturbation associations by differential expression of gene A following perturbation of gene B
Measurement: gene expression by RNA-seq

Increased expression (236):
ACTL10, ROBO4, ADGRE3, NPPB, SLC46A2, PLIN1, PON1, TM4SF1, PCDHGB3, NOD2, CSTL1, GPR52, OR1I1, ZNF492, ATP13A5, SPDYE6, FPR2, HBA2, P2RY8, TAS2R3, TPBGL, SIX2, SLC6A18, AKR7L, SLC22A13,
SSMEM1, ASB10, TTLL8, MAGED4, TMEM121, GNRH2, SPINK13, GNRHR, MUC20, ATOH8, GRIN2C, OR4D9, LOC124906892, LCN10, MS4A18, RSPO3, TAS2R1, TNFSF18, KCNMB1, MYOM2, GIMAP4, LYZL6, SLC39A2, CYP4F12, PTGER1,
RPEL1, FOXD1, SPMIP2, GPX5, DUSP8, STX11, KRT80, CYP2C9, ANO1, ADRB1, TREX2, ASB9, LY6H, ST6GALNAC2, ST6GALNAC1, YIPF7, LINC02268, CTXND1, ARMH2, H2BW1, MPIG6B, ANKRD40CL, CCN6, H2BC1, NECTIN4,
ELFN2, KCND3, TBX10, C15orf62, DMBX1, OR2A12, UROC1, CALCA, OR2J1, HPR, AMBP, PTGDR2, ZBTB11, RHOXF2, IL6, IL4, BARHL1, GATA2, LRRN4CL, GDF9, LRRC72, OOSP1, PGA5, PLD4, CLDN22,
S100G, SLC12A3, CAPN11, HMX3, FGF10, GLYATL3, AKR1B15, ERICH3, CLDN34, CSTA, GPR12, S100A14, C11orf91, HHATL, QNG1, LRRC43, PALMD, LRCOL1, CHRM4, TBC1D28, CSF3R, PRSS50, PRSS57, SPRN, CMTM2,
MORC1, CABP7, GP1BB, CPSF4L, ADAMDEC1, TAS2R50, PRSS37, OTOP2, SEL1L2, LGALS12, POU4F2, SERPINB2, STRC, CCDC170, OR52N1, CFP, NT5DC4, MESP1, CHIT1, RNASE11, UGT2B11, CALHM1, TREH, POU2AF1, FIBIN,
C22orf42, PCDHGA2, FBXO40, FSHR, ACSM5, OR14A16, GPD1, FGF4, SYTL4, PCDHGA11, ST8SIA4, CYP3A43, PGM5, ADRA1B, OR5A1, RBP4, PPP1R3G, FXYD7, SLC38A11, TCN1, SERPINC1, IL17B, LOC102724877, GPAT2, CHAD,
PRDM1, STAP1, IRX1, ARSH, PIK3R6, RHAG, NMUR2, TECTB, RBPJ, XKR8, SYNCRIP, ZZEF1, HIPK4, LRRTM2, KIAA0825, RDH12, MTX1, FLT3, ZNF443, TMEM132C, TBC1D4, UQCRC2, EPHA3, PFKFB4, GALNT11,
FAM78A, ADAMTS12, METTL4, SCYL3, HS2ST1, FAAP100, CAMKV, CCDC3, ARL15, ADCY8, TUBA8, NUP37, KCNH8, ITGA6, NDUFB11, ZFR2, PPIL1, SNX10, SMIM3, AKAP12, IL15, GLMN, USP22, CCNH, TXNDC9,
DGKA, KIFBP, EML4, LMBRD2, TMEM51, NDC80, FRA10AC1, XXYLT1, TAGLN, ZDHHC8, SGCZ

Decreased expression (101):
- B3GAT1 (beta-1,3-glucuronyltransferase 1)
- TEKT3 (tektin 3)
- TEKT2 (tektin 2)
- UCP3 (uncoupling protein 3)
- KCNJ9 (potassium inwardly rectifying channel subfamily J member 9)
- PAX7 (paired box 7)
- BRICD5 (BRICHOS domain containing 5)
- PRR22 (proline rich 22)
- NWD2 (NACHT and WD repeat domain containing 2)
- SET (SET nuclear proto-oncogene)
- XPO7 (exportin 7)
- ABCG8 (ATP binding cassette subfamily G member 8)
- RUNX1T1 (RUNX1 partner transcriptional co-repressor 1)
- CDK20 (cyclin dependent kinase 20)
- RUNDC3A (RUN domain containing 3A)
- PCDHB4 (protocadherin beta 4)
- SERTM2 (serine rich and transmembrane domain containing 2)
- SLC7A1 (solute carrier family 7 member 1)
- FAM186A (family with sequence similarity 186 member A)
- GPC6 (glypican 6)
- HEMK1 (HemK methyltransferase 1, mitochondrial release factors N(5)-glutamine)
- PTPRQ (protein tyrosine phosphatase receptor type Q)
- APOA1 (apolipoprotein A1)
- PENK (proenkephalin)
- PLEK2 (pleckstrin 2)
- GPR162 (G protein-coupled receptor 162)
- SLC26A7 (solute carrier family 26 member 7)
- GLYR1 (glyoxylate reductase 1 homolog)
- GDAP1 (ganglioside induced differentiation associated protein 1)
- SLC67A1 (solute carrier family 67 member 1)
- SUGT1 (SGT1 assembly cochaperone of MIS12 kinetochore complex)
- NKX3-1 (NK3 homeobox 1)
- ADRA1D (adrenoceptor alpha 1D)
- SLC5A8 (solute carrier family 5 member 8)
- FANCE (FA complementation group E)
- HS3ST4 (heparan sulfate-glucosamine 3-sulfotransferase 4)
- CHD9NB (CHD9 neighbor)
- NR2C1 (nuclear receptor subfamily 2 group C member 1)
- MTERF4 (mitochondrial transcription termination factor 4)
- NHLRC3 (NHL repeat containing 3)
- GREB1L (GREB1 like retinoic acid receptor coactivator)
- KCNJ11 (potassium inwardly rectifying channel subfamily J member 11)
- SAMD10 (sterile alpha motif domain containing 10)
- ANGEL1 (angel homolog 1)
- PDE2A (phosphodiesterase 2A)
- RALGAPA2 (Ral GTPase activating protein catalytic subunit alpha 2)
- LDHB (lactate dehydrogenase B)
- TFB2M (transcription factor B2, mitochondrial)
- SMIM20 (small integral membrane protein 20)
- SNX18 (sorting nexin 18)
- ANKRD18B (ankyrin repeat domain 18B)
- RAMACL (RNA guanine-7 methyltransferase activating subunit like)
- IDO2 (indoleamine 2,3-dioxygenase 2)
- FBXL22 (F-box and leucine rich repeat protein 22)
- SLC47A1 (solute carrier family 47 member 1)
- MAP2K6 (mitogen-activated protein kinase kinase 6)
- EXOSC4 (exosome component 4)
- MYO9B (myosin IXB)
- UBN2 (ubinuclein 2)
- CD247 (CD247 molecule)
- TMEM187 (transmembrane protein 187)
- XPO5 (exportin 5)
- TSPYL2 (TSPY like 2)
- PBX1 (PBX homeobox 1)
- NKAIN1 (sodium/potassium transporting ATPase interacting 1)
- SLC39A7 (solute carrier family 39 member 7)
- ZNF654 (zinc finger protein 654)
- ZNF500 (zinc finger protein 500)
- RUNX1 (RUNX family transcription factor 1)
- CHRNB4 (cholinergic receptor nicotinic beta 4 subunit)
- CRHR1 (corticotropin releasing hormone receptor 1)
- DOLPP1 (dolichyldiphosphatase 1)
- ZNF75A (zinc finger protein 75A)
- PPHLN1 (periphilin 1)
- PLAAT5 (phospholipase A and acyltransferase 5)
- DAB1 (DAB adaptor protein 1)
- LETM1 (leucine zipper and EF-hand containing transmembrane protein 1)
- SFRP1 (secreted frizzled related protein 1)
- KDM5C (lysine demethylase 5C)
- LHFPL2 (LHFPL tetraspan subfamily member 2)
- KCNS3 (potassium voltage-gated channel modifier subfamily S member 3)
- OCLN (occludin)
- LENG9 (leukocyte receptor cluster member 9)
- UVRAG (UV radiation resistance associated)
- ZNF777 (zinc finger protein 777)
- NR1H3 (nuclear receptor subfamily 1 group H member 3)
- DOK4 (docking protein 4)
- DTD1 (D-aminoacyl-tRNA deacylase 1)
- YWHAQ (tyrosine 3-monooxygenase/tryptophan 5-monooxygenase activation protein theta)
- MMAA (metabolism of cobalamin associated A)
- ANKMY1 (ankyrin repeat and MYND domain containing 1)
- ZC3H15 (zinc finger CCCH-type containing 15)
- HNRNPUL1 (heterogeneous nuclear ribonucleoprotein U like 1)
- RABL2B (RAB, member of RAS oncogene family like 2B)
- RPS8 (ribosomal protein S8)
- AKAP17A (A-kinase anchoring protein 17A)
- VPS4B (vacuolar protein sorting 4 homolog B)
- SPATA2L (spermatogenesis associated 2 like)
- RARA (retinoic acid receptor alpha)
- DCUN1D2 (defective in cullin neddylation 1 domain containing 2)
- SLC39A11 (solute carrier family 39 member 11)
